# OR52B2 knockdown 96h HT29

Organism: Homo sapiens
Source: Enrichr library L1000 Kinase and GPCR Perturbations
Set type: genes differentially expressed after knockdown, knockout, mutation or overexpression of the named gene
Resource: https://clue.io/

Up-regulated or higher (300):
MRPL17, CLUH, CCDC82, TSKU, NUP88, NPAS1, HMGA1, PTP4A2, ADPRM, ARL6IP4, CDC45, WDR74, KLHL29, IDH3B, HNRNPUL1, EMC9, SHH, GPR75, PLEKHA2, ATP13A2, RIN1, PDE6A, RRP1, MAP2K3, CD28,
RNGTT, XBP1, FBXO11, CLCN4, GRM8, AHDC1, PPFIA3, RPS18, H2BC11, TNP1, KRT7, ZBTB35, LZTS3, NPPA, APBA1, MRPS12, SLC25A11, ZNF639, OGFR, RPLP1, RPL39, TAS2R7, RPS20, FSCN2, LILRA2,
BCL2L14, BTBD7, ULK4, IGF2BP2, EAPP, PODXL2, NCALD, RBM4, OTUD7B, FKBP14, SAV1, GATD3, SETD4, HCRTR1, SMG5, LPCAT3, CDKN2A, FBL, ELOA, FAM204A, USP39, PPIL6, ZNF225, CCDC69, EEF1A1,
SYNGR3, RPL13P5, TAPT1, TKT, POMGNT1, SF3A2, SEC31A, SMOX, NFIC, AIP, MUC1, TWNK, LATS1, ITGA9, RIF1, CPPED1, ETV2, ZMAT4, YJU2, LEPROT, PLPBP, GNL3L, BRF2, SAMM50, TRMT9B,
FGF8, MIS12, RBM34, KHDRBS1, BAHCC1, TDRD1, CCDC85B, LOC100506935, DUS4L, C12orf43, RNASEH2B, RPL24, OSBP, IRGC, BORCS8, TMEM267, ITCH, ABCB9, STAMBPL1, TRAF2, CYP2C18, EGFR, ARC, PKN2, PABPN1,
TSR1, HMGB3P1, MCOLN1, YIPF2, ATRX, PIGR, EPB41L2, SETD2, NPM3, DTNB, GP6, DIAPH3, FOSL1, PMF1, EDEM2, TRIM28, NELFA, CLCF1, CCT7, MUC7, CSHL1, RBMX2, EEF1G, WTAP, SLC66A2,
TSLIG2, RPL41, PPRC1, NFKBIB, RPL7, NMT1, H1-10, NECTIN2, SIRPG, ADRB2, XPNPEP1, DDX28, EIF4A1, TASP1, RPL30, NTRK2, GRPEL1, SMARCC1, VIP, VIL1, CNOT4, MCTP2, TOB2, NDUFAF5, ZZEF1,
OR7C2, PRSS2, TXNL4A, ENTPD4, RPL6, STC2, HDAC3, COX6A1, POMT2, EML3, IPO4, ELOVL5, BAZ2B, SMURF1, CGRRF1, MYCBP, CYB561, CSH2, RPL23A, BACE2, C2CD2, RPS4X, GH2, MCF2, DUSP8,
ZFPL1, IPCEF1, PABPC1, TCL6, OPA3, DPH2, CADM4, YEATS4, HOXA7, KDM5A, OLR1, KEAP1, ST3GAL5, EFHD2, CARF, GATB, USPL1, SIRPB1, ITPA, ASMTL, MCM3AP-AS1, BMP2K, YJU2B, NUDT7, HS3ST3B1,
GTF2E1, HSPA9, TSPAN2, RNASEH2A, ENTPD7, PSMC4, PRRC2A, FLT4, MTUS1, TXNL1, RPS28, RANBP10, RGS2, KDM4A, CXCR2, RNF24, CCDC88C, GMPPA, CAPN10, WDR4, MYLK, AKIRIN1, CAMSAP1, TOMM20, CIC,
MTNR1A, VGLL4, ZXDB, DBN1, PAX9, RBM42, SCARB1, EIF4EBP1, NPY2R, ZMIZ2, RPS27, PMEPA1, ACSL6, COA4, RBMS3, TOGARAM1, MYO1C, COMMD4, NAALADL1, DLST, ABCC3, LINC01963, JPH2, IRX5, RALA,
ETV4, PML, KIR2DL2, PRKCSH, NFS1, ASF1A, GPR107, EXOSC2, HSPBAP1, BTAF1, MRM3, ZBTB10, ZCCHC2, RPL7A, SLC2A4, LPAL2, CTPS1, JAM3, INTS7, FARSA, CTNNA3, GNL2, ZIC4, RNF121, RPS23

Down-regulated or lower (300):
ZNF507, KIF21B, H3C7, VPS26A, SUMO1, CEP41, MADCAM1, CDC16, MTNAP1, FNDC8, CCDC177, NAG18, SRPRA, PLA2G6, LOC92249, MYO3A, FAM106A, DNAH2, RLBP1, CASQ1, ZNF682, KIR2DL5A, DNAJC8, CCIN, CCDC71,
NTNG1, GGA1, TPK1, SPG21, UNC45A, TBKBP1, MRS2, PTGER1, DCT, HTR6, ABCA11P, MRE11, CALCR, PIGQ, ATP6V0D1, PCDHGA11, RPGRIP1L, MYO5A, POU2F3, NRXN3, CTRC, DUX4L8, ZNF3, TWF1, CEP162,
MSH4, KSR1, SHBG, UBTF, B3GALT1, HERC1, INPP5D, RNF187, NPAP1, LOC100507164, NRP1, ACTL7A, MAPT, HGSNAT, NHERF2, KCNJ1, SLC24A1, REG1CP, GPR143, GOLGA8G, HLA-A, PYGO1, RGSL1, STAB1, NRP2,
OR3A1, GALNT11, PCLO, CTRB2, NRDE2, IGHA1, UNC93A, PPP2R5B, ULK2, CARM1, PSMD4, DOT1L, MROH7, CD44, GNRH2, RRH, RBM12B-AS1, NEU3, QRICH1, NEUROG3, SYN1, THBS3, PNLIPRP1, KCNK15, PITX3,
HECA, NEMP1, CUL5, ACHE, KLHL26, ZNF442, UBQLN3, PLAU, CSNK1G1, GREB1, PCDHGB6, SLC34A2, KRT81, SH3GL3, CDH18, TEX30, AZGP1P1, RNF170, ALX3, ASMT, WDR19, NHERF4, THAP10, GOLGA6A, WBP1L,
ADGRF5, JAK3, ADARB1, GJC2, MYCNOS, LRP4, GYPC, ERC2-IT1, PROP1, HIGD1B, RB1, IFT38, TRIP11, IFT57, L3MBTL1, INS, PWP1, GGA2, TPP2, FSCN3, HLA-C, PVT1, KLHDC10, RBM12, TPT1,
ANKS1B, CNGB1, DKFZP434A062, NEK2, TUBA8, H3-4, RFXAP, CLUL1, SIN3B, NPIPB3, DLGAP2, CARD8, UBA5, TRPM1, TMEM50A, TSR3, AMOT, TBC1D9B, FXR1, OR1D2, THAP3, UMPS, ROBO4, PRMT8, BCL2,
SLC49A3, TMPO, RPN1, CPA4, JCAD, UMOD, NUP50, LENEP, PCDHGA3, HTR3A, HTR4, SPTLC3, FLRT3, KRT36, AFF2, PRKAR1B, CEACAM4, SLC4A5, HLA-DRA, PTGDR, SENP5, RASGRF1, SGCE, ZNF112, NHLRC2,
TIA1, MRPL34, SNX2, DPYD, TGM4, DDX27, ADRB1, LCOR, PPP1R2C, HIF3A, CLEC16A, RBM5, LTB4R2, SYCP1, CHRNA9, ATXN2, FAM76A, TONSL, PPY2P, EVX1, CYP1A2, PCBD1, HLA-G, CD248, TAS2R13,
PPP2R5A, PLAAT1, CFAP45, SLC38A4, PRP4K, DNALI1, RIPPLY3, APPBP2, GNAS, BMPR2, CEBPZ, SLC5A12, COQ10B, IL12RB2, ATP6V1D, GEMIN4, CFAP74, DMD, ADD3, ATXN10, FIRRM, HLA-DOA, RBL1, PLEK, GEMIN8,
TDRD3, NUP85, CSTPP1, TCAP, USP2, IKZF4, GABRA3, HES2, WNT3, KCNQ4, SPMAP2, TINF2, CCNP, B2M, HLA-DRB1, POPDC2, PRKAR1A, IQCH, NBR2, POGZ, OR2B6, ZNF839, TAL1, CRYAA, N4BP3,
CHD9, LOC100130331, RASGRP2, KIR2DL3, KIR2DS1, KRT83, NTN1, ZBTB22, ST20, SRD5A2, EFR3B, CYP2A13, PAFAH1B1, BPNT1, GYPE, PAX3, TRIM48, PAX6, CRHR2, TTC23, HOXB3, KLK15, ITGB1, HEXA-AS1, TREX2
